LRP3
Homo sapiens, CM4AI KOLF21J CRISPRi Gene Perturbation Atlas, Harmonizome

Up-regulated genes (167):
ABCA13, ACP4, ACSM5, ADGRA1, ADRB1, AHSG, ALG10B, ANGPTL6, ANKRD1, ANKRD33, ANP32E, APOC2, ASCL5, ATP6V1H, BARHL1, BNIP5, C1orf105, C1QTNF9B, CAMK2B, CAMK2D, CAT, CATIP, CATSPER1, CATSPERH, CCDC169,
CCDC17, CCDC187, CCDC70, CCR3, CD22, CD5L, CEP295NL, CETP, CIMAP1B, CLEC3A, CRYGS, CTSE, DDC, DDI1, DDX24, DLL4, DMRTC1, DMRTC1B, DUOXA1, EMCN, ERICH3, FAM209A, FMOD, FOXI2, FSCN2,
FXYD2, GDF7, GMNC, GMNN, GPR179, GPR52, GRIA2, GUCY1A1, GYS2, H2BK1, HAMP, HBA2, HEPACAM, HHLA1, HIGD1C, IGSF9B, IL12RB1, IL37, ILF3, IQCF2, ITGAD, KHSRP, KLF1, KLF17, KLK11,
KLK12, KPNA3, LHX5, LILRB3, LST1, LY6G6D, LY6S, LY96, MAB21L2, MAGOHB, MAP3K15, MEIKIN, METTL21C, MISP, MS4A5, MYO7B, NFAM1, NPIPA3, OC90, OOSP3, OR52E5, OR6B1, PAK2, PCDHGA9, PCGF2,
PDLIM7, PF4V1, PGA5, PHOSPHO2, PIWIL4, POTEI, POTEJ, PPEF2, PPOX, PRDM13, PRODH2, PRSS57, PSG8, PSMA8, PTGDR, PYHIN1, QRFP, R3HDML, RDH13, RETN, RFX8, RIMS3, RLN3, RNASE6, RNASE9,
ROPN1B, RTL9, S100A1, SAMD7, SCHIP1, SCRT1, SERPINB11, SFTA2, SLC46A2, SLC6A13, SLC9A2, SLCO1C1, SMPX, SPAAR, SPAG8, SPDYC, SYCE1L, SYTL3, THRSP, TLR7, TMPRSS15, TNFSF15, TNFSF18, TPTE, TRIM77,
TSPAN1, TSPAN32, TTLL13, UNC93A, USH1G, VPS33A, VWA3B, XCR1, XKR3, YIPF7, ZAN, ZAR1, ZBTB7B, ZG16, ZNF670, ZNF726, ZSCAN2
